Organism: Homo sapiens
Source: Harmonizome dataset CM4AI KOLF21J CRISPRi Gene Perturbation Atlas
Set type: gene perturbation
Association: gene-gene perturbation associations by differential expression of gene A following perturbation of gene B
Measurement: gene expression by RNA-seq

Increased expression (248):
HHEX, MS4A4E, SLC26A1, RXFP1, IGFL3, BTK, BTC, ADRB2, PKP3, PNMA5, RASA4B, CCDC68, CHRND, FAM167B, UCN, ZNF98, SCARA5, SYCP2, P2RY6, TSSK6, SBK2, STKLD1, SOX7, SELPLG, MYO7A,
LRRD1, TINCR, PROB1, FAM229A, CHL1, KYNU, GNG13, SLC44A4, SPHK1, REM2, HMX1, TPPP, ABCA2, KRTAP5-9, CPB2, KCNE1, C9orf153, GJB3, LMO1, CIITA, CROT, SIRT4, SHCBP1L, TNIP3, ASMT,
CXCL2, TRPV2, SFTPB, PFKFB1, LOC124903317, CALHM5, H4C1, GNGT2, GIPC3, OTOG, PLN, HOXC13, ZNF221, RHCG, TMPRSS3, IFIT1B, CATSPERZ, FNDC11, TEX13C, LOC107986837, SPMIP9, DORIP1, THSD8, FAM240C, CIMAP1B,
LOC124902436, PVALEF, H3-7, SMIM31, CCDC197, IMPG2, CD70, C1QTNF9, KLRF1, PDE1B, NHLRC1, SCRT2, CYP3A7, TNFRSF1B, TNFRSF19, LTBP2, MAP1LC3C, PPP2R5B, KCNT1, PLEKHD1, INSRR, CSAG3, DYNAP, ABCB11, TMEM119,
GPR85, SHC4, ARMC12, C3, RBM46, CCR3, PIWIL2, RS1, ZP2, C3orf18, JAKMIP1, SLC52A1, KCNF1, HKDC1, CD248, VWA3A, VWA7, TEKT5, CNGB3, ANKRD61, CST7, PHOSPHO1, CEBPA, ALAS2, NPIPB15,
ATP6V0A4, HAMP, RNF112, DKKL1, EDN2, N4BP2L1, ZFP92, SLCO2B1, GLIPR1, RIN1, CITED1, SFTA2, FBXO15, TTC24, ZNF835, SLC36A2, LY6G6C, CFP, KLHL10, KLHL17, OCM, ZGLP1, CDH17, VWF, NT5C1B,
CDH26, CFAP126, LOXHD1, LDLRAD2, MYADML2, SPTBN5, CIDEA, ITPKA, SHBG, TRMT10B, TNMD, ANGPTL3, SLITRK1, ANXA8, CLPSL1, KNG1, SLX1A, ADM5, TGM2, IFNE, APOL1, CLCNKA, SYTL4, SCN3B, CARD9,
CD177, NRGN, IRX5, MAGEB17, PITX2, MMRN2, CD22, HIGD1C, DBX2, ANKRD31, SLC24A5, GH2, C5orf46, C2CD3, KXD1, ZNF92, ACBD4, MMAA, C8orf48, PJVK, TBC1D10B, FAM185A, RPP38, PHOSPHO2, MAP10,
HNRNPF, MXRA8, RWDD2B, MUSK, C4orf33, CPM, USP13, SH2D4A, TMEM26, LRRTM3, ELF4, CCK, SPARCL1, ZNF383, SHKBP1, TMX4, POU6F2, CENPU, GINS4, PHLDA3, DRD4, SAMD10, UXS1, ZCRB1, NAGLU,
SBF1, TRPC6, CERS3, NYAP1, GRAMD2A, SCUBE3, RPS6KA4, COLQ, RBBP5, ANXA7, C13orf42, ZBTB38, ZNF592, FMNL3, MRPS21, ITGB5, POLR3C, SNX25, ITGA6, SLC7A11, ZNF215, CAPN2, GLRX2

Decreased expression (114):
HYPK, NDRG1, PCDHA4, GDA, HCN3, CLIC2, MYO3B, OPRK1, HAPLN1, TAC4, TMEM204, PLEKHG4, LPAR6, GRM2, DCST2, GPR183, DBNL, OXTR, LY6G5C, ZNF792, CR1, JPH2, ENPP3, ZNF571, C1QTNF1,
NMBR, FMO3, PLPPR2, FDXACB1, PGGHG, CCDC71, RAG1, SDR42E1, C19orf18, EVI2A, INPP1, KCTD21, BANK1, TRABD2A, MXRA5, UBALD2, GDPD3, SLC1A2, LOC124906010, RMC1, ZC3HAV1L, HEATR3, SEC14L2, ZFPM2, ZNG1C,
RPL21, STMN3, ARV1, XYLT2, IPO7, PLS1, DYNC2I1, VEZF1, PLP2, JAG2, CDK3, IFFO1, KCNE5, CLVS1, PKHD1, BCLAF1, CHRM2, GDPGP1, ITGA4, KDR, KLKB1, ADGRF3, PKNOX2, SERHL2, ELOA,
PSPH, H4C16, STAMBPL1, RPIA, HSPH1, TRAPPC2, FASTK, NBPF9, H3C8, ZNF611, RNPEPL1, ITPKB, SLC6A6, S100PBP, ZNF605, KTI12, UQCRH, ITGA1, CEPT1, CNN3, TMEM50A, HYLS1, TMEM169, ZNF268, UBA5,
FOXO1, TMTC4, SLC25A35, SEMA6D, CA12, CEP15, RAB15, PEX13, ISOC2, SYT16, EXOSC5, SOCS1, YIPF5, TMUB1

Set: CCDC152
coiled-coil domain containing 152 (NCBI Entrez Gene Database, 100129792)
